Organism: Homo sapiens
Source: Enrichr library LINCS L1000 CRISPR KO Consensus Sigs
Set type: genes differentially expressed after knockdown, knockout, mutation or overexpression of the named gene
Resource: https://maayanlab.cloud/sigcom-lincs/#/Download

Up-regulated or higher (249):
SELENOP, S100A12, TNFAIP6, CA2, MARCKS, PDCD4, DIO1, ST3GAL6, LMO2, TFDP1, ZCCHC14, YBX3, CALML4, CEACAM8, MGAM, KRT5, PERP, GABRP, ABCB1, BTG1, CSTA, PLAAT1, TF, SCD, SGK1,
FARP1, TMEM45A, SLC3A1, FCER1G, CD74, CHD4, ISYNA1, HNMT, DRC9, LYN, ALDH1L1, EREG, PHACTR2, TCN1, SCGB2A1, WT1, DCPH1, IRAK3, PROM1, LSM5, BRD2, HEY2, HEBP2, ANPEP, EFHD1,
ACAT2, METRN, PRTN3, HYAL1, KRT7, UGT2A3, S100A8, BLNK, PSMD4, PRSS12, BAD, ARID1A, ZNF395, NOTCH2NLA, TXLNA, MERTK, ATP10D, DLG5, PAPSS1, FGFR2, FNDC3B, ALDH7A1, APOH, ELANE, CYB5R2,
NHERF1, TUBGCP3, S100A4, TLR2, HLA-DOB, COMP, GAPDH, TIMM22, GNA11, SHC1, INSR, FADS2, CHN1, DEFA5, PRKD3, PKP2, EPCAM, SERPINF1, CERS2, MARCKSL1, TIMP3, RBBP8, AP3S1, HS2ST1, ENPEP,
SMYD2, HHEX, PLXNC1, NPL, CD40, MMP11, DRAM1, STXBP2, FABP6, KRAS, INSIG1, DAB2, TSPYL5, POSTN, ZNF512B, ARNT2, SERPIND1, GSTA1, BASP1, SH3BGRL, COL10A1, KRT19, PLEK, GOLGA8A, TMEM176B,
UAP1, NINJ2, SCGB1D2, SLC5A6, IFT122, SLC6A8, CRABP1, LOXL1, DNMT1, PRC1, PTER, RNASE2, TUFT1, DDX3Y, PDZK1, SDC2, NUSAP1, IQGAP2, CYP2E1, DUT, VCAM1, EDN3, CRABP2, NUPR1, OAT,
IGFBP1, ALB, ITIH3, ALDOB, AKAP8, ASRGL1, SLC2A2, KRT23, FCGRT, CORIN, APOA1, GLUL, EZR, PLSCR4, GALNT6, RGCC, TFF1, PAX5, MS4A3, AEBP1, HOXC6, GC, RAB13, APOB, KLHL2,
ANXA3, YES1, REG3A, IGFBP2, CLCA2, COL11A1, KRT18, SLC31A2, SCGB2A2, PLK2, MPO, RASSF2, SLC35D1, DNAJC6, UGT2B4, ASAP2, SQLE, PLOD2, TSPAN5, UGT2B15, AGPAT5, UGT2B28, CSGALNACT2, FAM169A, SLC24A3,
PHF10, S100A10, CCDC92, APOM, ARHGEF40, PAH, EMP3, VTCN1, SELENBP1, SDC1, PVALB, TBL1X, PLXNA1, RIDA, FGG, ROCK2, TPD52L1, DYNLT1, PLTP, MAPK6, ZBTB38, RUNX3, COMMD8, PILRB, HMGN3,
SLC39A14, PLAU, CXCL14, F13A1, MFAP5, SERPINA1, TMPRSS3, RBP1, TMCC1, ASPN, APOA2, GREM1, ISLR, PPOX, REV3L, PACRG, FGF9, KRT8, ALDH1A1, SMPDL3A, MGST3, RNASE1, HSPA4L, APOC3

Down-regulated or lower (243):
ADIPOQ, ELF3, ID4, MB, BIRC3, ST3GAL5, HPGD, RNF167, CKM, PLA2G2A, SLC25A4, CASQ2, COL6A3, PPP1R1A, CKB, TMEM47, DES, NRN1, SIGLEC15, JAM3, STYXL1, MAL, LPXN, LPAR1, SLPI,
ACTA1, TFPI2, SNAP25, APOBEC2, CSF1, NLRP2, CD1A, LYPD1, TNNC1, OAS3, TRIM68, SFTPA2, WNT5A, ATF3, LGALS3BP, AKR1C3, TMOD1, C3, EGR3, AQP3, RHOBTB3, FLRT3, IFI6, TSPAN1, SFTPB,
TNNC2, RRS1, ERAP2, SLN, NAV3, TGM2, BHLHE41, CHI3L2, PPP3CB, MAFF, FIS1, SORT1, ACTG2, PAMR1, OPTN, AKR1C2, CEACAM6, ABCC4, MYOM1, OAS1, CA11, GATA6, QKI, HSPA1A, CXCL8,
CASP10, SMC1A, PRUNE2, NRIP3, NEBL, SCNN1A, HSPB8, IFRD2, FXYD5, SVIL, JAM2, HERC6, SH3BGR, PHLDA3, COLEC12, OPHN1, ID1, NELL2, MLPH, BIN1, IGLL1, TSPAN8, GSPT2, ATP10B, ITGA3,
CHEK2, BMP2, LMO3, IKBKE, NAMPT, DCLK1, MYL1, COG5, MSRB2, SOD3, COG7, WDR7, ERMP1, MYOF, STAC, DET1, CHL1, MZB1, ATP9A, CLCN3, HSPA8, ZNF91, GTPBP2, PLP1, LDB3,
ABCA8, LTB, GPRC5A, CYB5A, ATP1A2, LARGE1, DLK1, CHAC1, CEACAM5, DNAJC12, BAMBI, ARHGEF6, IFI44L, NBR1, NQO1, HSPB6, TNNI2, HSPB7, ASH2L, TCIM, NR4A1, PFKP, RHOH, ALOX5AP, FGF2,
SMOX, ACTR10, FAXDC2, LCN2, MALL, VWA5A, GIMAP4, APOLD1, PUDP, BTG2, TXNL1, ID3, ATP2B4, S100P, BRCA1, AKR1C1, SORBS1, LRRN3, EPHB2, IFI35, NEDD9, HOPX, CCL20, CD9, KRT1,
SEMA3C, LARP6, FXYD1, PLPP1, PGK1, TSPAN31, GDF5, AGR2, CRYAB, ADA2, NR4A3, TTN, LIF, LAMP3, IVL, FN1, MYBPC1, AVPI1, FYCO1, GYS1, AP1S2, COX15, LPL, FOSB, TALDO1,
PTGDS, CDH1, ATP6V1H, GALNT12, ASNS, ABCC3, RGS2, HOMER1, TRIP6, ITM2A, HACD1, TSPAN7, MYOT, FHL1, GALNT7, AKR1B10, KLK10, PDLIM3, SCEL, PPARG, EGR1, TRIM16, ZSCAN18, IL7R, SLC29A3,
CD3D, SRC, ACTN2, PDZRN3, SSBP2, PMEPA1, MAP2K6, EGR2, FEZ1, AMIGO2, ZNF586, DNAJA3, ATP6V1D, ACTC1, PIEZO2, OAS2, MYOZ1, CDH6

Gene list: LILRA6
